Organism: Homo sapiens
Source: Harmonizome dataset Carcinogenome Chemical Perturbation Carcinogenicity Signatures
Set type: small molecule perturbation
Association: gene-small molecule perturbation associations by differential expression of gene following small molecule perturbation
Measurement: gene expression by L1000 assay

Increased expression (1000):
P4HA2, UBE2L6, P4HTM, H2BC21, HSPA1A, ABL1, CDK7, HSPB1, TWF2, DUSP14, ATP11B, CYTH1, NOTCH1, TXNL4B, TIMP2, CGRRF1, TNIP1, BNIP3L, FOXO4, NPDC1, DNAJC15, CCNA1, WASF3, BCL7B, BCL2L11,
MYO5A, STYK1, FRS2, ATP2C1, EED, LOC124907782, BLCAP, NCOA3, FAM20B, IFNAR1, TESK1, BAD, DNMT3A, DHRS7, LCN2, FOXB1, PRKCD, ZNF362, ABHD4, SRC, SEC14L4, EPN3, TMEM109, USP7, H1-5,
ETV3, TBC1D22B, NR3C1, FBXO7, ZBTB3, ASB7, CEP97, H2BC12, SACM1L, SHB, STIM1, FBXO11, EFCAB14, TAF13, CEBPZ, ASIC2, ADRA1B, TLR3, P2RX2, B3GALT5, GPR63, MMAB, DSTYK, ZKSCAN4, DNM1L,
TCEA2, VPS37C, RAB11FIP1, KCNN3, C2CD2, PKD2L2, SPRYD7, PAK4, IMPG2, ADI1, MYEF2, DIPK1A, LBX1, MBTPS1, CHRFAM7A, FUT1, IL21R, ZBTB7C, GLRA1, ZNF675, SPAG7, PURG, CDKL1, TEF, CYSLTR1,
RAB30, FASTKD5, FOXD2, TAB1, TMCO1, TAPT1, PAPOLB, ZNF132, THSD4, GEMIN8, MYO10, HMG20B, TP53BP2, YPEL5, CFAP43, TLX3, ATG14, BEST2, H2BC14, PSMD9, INSL5, SLC28A2, TXLNG, UVRAG, CLDN14,
CABP2, ADAMTS8, RAB27B, PPP1R13B, MAGIX, BCO1, GPRC5B, BAG3, LMTK2, CTSD, P2RY10, ZFHX3, MFSD6, ZNF394, DGKE, AP4E1, IL26, MAST2, UGDH, EFNA2, PLA2G2F, GSTA1, MAP3K13, TMEM132A, EPB41L4A,
DNAI2, CD40, DNAJC28, AUP1, FEZF2, ADGB, ATG16L1, FOXD3, VAV3, SYN3, FOXL1, ZNF214, MLNR, RERE, ZNF16, ATXN3L, TEX12, P2RY1, SLC9A2, CHERP, HHLA2, ETV2, PTTG2, NUDT9, FPR3,
FAM117A, KRT9, SMG1, PTMS, MSRA, CIRSR, ABCC5, RGPD1, GPR25, PAQR5, PRMT8, IL1B, LGALS12, SPICE1, CTNND1, ORC4, MBTD1, PTPN1, CNOT8, PRKRIP1, POU1F1, HMGCR, BMP3, GADD45G, ANP32D,
GPC5, CARMIL1, ARHGEF3, FAABTP, PPP1R2C, VHL, SLC35A1, ZNG1A, TSGA10, CCDC121, NEUROG3, NRDE2, SPON1, POU6F2, PPIAL4H, USP53, PRCP, AMELX, IMPG1, ANKS1B, MYLIP, GJA5, NOX3, ST8SIA2, TMEM156,
P4HA1, GHR, RCE1, GNGT1, CAPN1, POU3F4, WT1, NACA2, PRKX, KCNE1, ANKRD44, ARL4C, PHAF1, NTN1, KCNH1, CACNA2D1, ADAM28, CDK17, COL4A1, SPACA1, SQLE, IST1, TBR1, CWH43, HDAC2,
PIK3CA, MAGEC3, VEZT, NHERF2, MCHR1, NUAK2, KHDRBS2, HMGCS1, CUL2, POU4F3, RALGPS2, ZNF780B, MTCH1, WDR82, PDE12, MSH4, TNFSF18, IRGC, METTL16, SPTLC2, MKRN1, ZCCHC2, ACOXL, ATXN2L, BBX,
UGT1A8, SEMA3D, SOX14, ST7L, NKX3-2, PDLIM1, DRD3, RASAL2, XPO7, BSN, SLC35F5, CRX, KITLG, NDUFAF5, ZNF749, RXFP3, KNL1, ZDHHC7, FOS, TULP1, ATP4B, FABP2, RALB, HRK, ZNF391,
ALOXE3, CABP1, MLLT1, TRPC5, ADCY10, PPARA, CFAP68, SOX1, AKAP5, MACO1, GPR162, CNNM4, GRIK4, SARAF, CLPTM1, ATP1B1, CDPF1, SLC27A3, TUFT1, PCDHGA11, TEX13A, CHST1, BRSK2, TNRC6B, F11R,
CAMK1D, IL17F, PLCH1, ZNF37A, HCRTR1, PLEKHG3, HTR2A, ST6GAL1, SNCAIP, OSER1, GNA13, EMC10, RNF19A, CSF1R, ADCYAP1R1, FRMPD4, PHC3, MROH9, CASS4, ZMYM6, RPE65, USH2A, ZNF254, GRIN2D, SSTR3,
PBOV1, VN1R1, CCDC69, ZKSCAN8, PPM1A, NPHP1, UBE2L3, RBMXL2, SNPH, NCK1, BTC, KPNA5, CDH20, TXNIP, GLRA3, INHA, ATP6V0C, LRIT1, NTRK1, DNAI4, PRKN, SETD2, CFLAR, GPR85, IGHMBP2,
RFPL1, SPATA17, PRKCH, MTRF1L, TFDP3, GPATCH8, CNGB1, HOXA2, PPP2R5A, KIRREL1, NPBWR2, SPSB3, GUCA2B, GPR18, PDE6C, KCNJ3, CFAP46, ABCG1, LINC02854, ADRB1, C1QB, MYO1D, KIF24, AP1G1, AFF3,
OBP2B, WIPF2, SUV39H2, IL12B, SGCB, ZNF549, GORASP2, USP3, MTSS1, FGF12, CTSL, PTPN14, DRD1, KCNV2, PYY, DNAI1, ATG5, PLA2R1, HABP2, FOXC2, ITGA8, TSC22D3, C5AR2, KCNH6, RAD21L1,
GK2, OR3A2, ZNF225, MCF2L2, ZBTB39, TRPC3, HOXB8, ZNF674, GTPBP8, STIMATE, ALAS1, DDB1, TAPBP, CRYBA1, MMP2, ENTPD5, OPN1SW, CCDC144A, NR1H2, SYF2, PTPN21, FAM135A, TNFRSF10D, WDR48, JPH2,
GRN, NRXN3, PLEKHF2, LSP1, CACNA1C, CD22, SNRNP35, GABRA3, MSTN, TRIM49B, SIX3, SLAMF8, CHRNB4, B3GALT1, ASH1L, RHBDL1, MMP26, CYP21A2, FNBP1, TAS2R10, NTN3, SYTL2, GFOD1, ZNF585B, COL4A2,
TAF1, CAPN9, ZBTB33, CEMP1, HACD3, GATA6, FGF8, MAP3K2, FBXL7, IL15, PRR15L, LGMN, MNS1, TRAPPC6A, C1QA, AFDN, CYP7A1, PGM5, CTSA, TNP2, ENTPD2, H2AC19, CAMK4, KRTAP9-9, EPB41,
GPR39, GJA9, MTMR7, GSC2, CIAO3, AKAP6, APOBEC3G, TERF2IP, TIGD6, DCAF1, PHACTR2, CDK19, ACSM3, LRRN2, RAVER2, CDK13, FCHO1, SMIM40, RGCC, OR2J3, OR7C1, FN3K, GPR32, DERL1, GTPBP10,
IFNA5, JAG2, LOC124900193, PLA2G15, THAP4, IKZF2, MAGI1, DDI2, RASSF9, QRICH1, ARHGAP28, GAN, GNAI1, SNRK, COBLL1, GFI1B, GPRIN2, AMH, CCNK, RFXAP, DRC3, LRPAP1, LRRTM4, WNT7B, PPARGC1B,
P3H2, FLT4, GBX2, NEU2, CTAGE1, NISCH, GPR135, VENTX, GPATCH2L, LBR, IQSEC2, GABRG3, CHRNA6, HTR3B, SSTR5, GADD45A, XCR1, PLP2, KCNK3, ACE, HLA-DMA, CDC25C, ZBBX, ZNF460, RGS10,
GNRH1, MS4A12, AANAT, HIC1, UCP1, MLEC, DCAF6, IL9, PSG2, ARL15, NOSIP, CREG1, OR10C1, TSNAXIP1, STMN3, ADAMDEC1, SOX30, CDC40, KLRC4, WBP11, GRM7, TBC1D15, CLEC2D, FOXE3, PRKG1,
PRKCE, EMX2, H2BC6, SSTR2, GPR173, GDPD5, NDUFAF7, TRIM62, TPH1, SERTAD2, CLDN5, PBXIP1, S1PR5, SPO11, STK17B, CHD6, RNF115, PI4K2A, ULK1, CLXN, PRDM10, B3GNT2, TM9SF3, OTUD7B, HCN4,
BNC1, KMT2D, VPS50, CRYBB1, ELOA2, DMPK, STAB1, SACK1E, RIPK1, PLEKHH3, HUNK, KCNB2, NCK2, ANO10, TRPC7, GTF3C3, TLL1, BIRC2, TRIM56, TREM2, TACR3, TRAM2, R3HCC1L, TCHH, CNTNAP3B,
CABP5, ZNF407, PTPRF, SRGAP2, SLC8A2, CDC14A, ADGRG1, ASIC3, CYTIP, KLHL11, FZD1, ONECUT1, ZNF471, WNT1, CDC50B, YY1, PDE6A, KIAA0513, TMEM127, SLC25A38, CTDSP2, PSMB8, LCOR, OSBP, HS3ST3B1,
ELK4, IFT74, RAB3B, LOC128966601, RASSF8, GAS6, FUT9, ADAM30, PCGF1, GCM2, PCYOX1, TSPAN2, PAPOLG, GAL3ST1, GMEB2, OR2J2, FCGR2B, HAPSTR1, CAPN11, IFIH1, MOGS, ZNF157, WNT7A, ATXN7L3B, ZNF80,
ECE1, PEDS1, DENND2B, PRDM4, PYGO1, H1-4, TAS2R7, STXBP6, JCAD, ALX4, BMP15, NDST1, CAB39L, TBCC, TLR1, SCRN3, CDH9, OR2F2, SPATA1, ELF4, SNX13, LRRC3, GP6, PRKAA2, P2RX6,
ZNF81, FSCN2, LRFN3, ARHGAP35, ZNF208, RNF139, BBS9, MED25, WDR47, ZNF589, TAF7L, APOL3, GPD2, MXD4, DNAJB2, GNRHR, F2RL2, JADE2, SPAG6, LSR, H4C7, DBF4B, GUCY2D, CYP51A1, RMC1,
ATP1B4, SLC44A4, ADAMTS12, NDUFA5, LAPTM4A, SHH, RAB3GAP1, PNRC1, CASC3, HPGDS, ZNF154, GPR50, GNPTAB, PCDH7, ADAMTS20, B3GALT2, COTL1, DUSP21, WNT3, TP53, ITGB6, GSTA3, AHNAK, TWSG1, ZNF234,
SCRT1, NECTIN1, PCDHA6, GRTP1, CUL3, IL2, ZIC4, ONECUT2, GNAO1, UTF1, HOXD3, SNTG2, KLK15, RUNX2, GABRA5, TAS2R13, CNTN5, PTGS1, NKX2-8, MAPRE3, TCF21, PRDM9, GJD3, BAIAP3, PLCL2,
CASZ1, PCDH12, VSIG4, GLUL, KLHL4, KLRB1, PTK2B, LAMA4, FRMPD1, GTF2I, MYH4, SLC6A9, CYP2F1, CMKLR2, KLHDC10, CYTH2, OR2W1, KAT6A, ADGRD2, NXPE4, CPLX2, COA1, ZNF480, GALR2, ACTR8,
CENPQ, OGA, ZNF440, CLSTN3, MTMR10, SOX17, SLC11A2, TACR1, NSDHL, HTRA1, DLGAP1, RAD51B, BRINP2, GNB5, HOMER2, AGBL3, SLITRK2, TMEM50A, SCN5A, UBQLN2, DYRK1A, TP73, SCN2B, ATXN7, ZFYVE9,
IRF6, SPOCK3, DAPK1, SCAI, PLEKHA1, SST, ZNF155, CNGB3, PHF2, OR7A10, NRXN1, GABRB2, RNF103, H2BC15, TMLHE, DOC2B, GRAMD1C, LINS1, DCAF13, IQGAP1, EXO5, GABPA, AMELY, HBP1, NEUROG2,
BCL9, UBN1, NME8, SLC22A13, SMR3A, EYA3, PDE6H, PGCKA1, CCDC33, TNFRSF9, STX17, CD46, FOXN1, CIBAR1, TEX28, TIE1, ZNF345, HTR7, SLC17A4, GTF2IRD2B, SCN11A, THAP9, OSGIN1, PRRG4, LRRC19,
IFNA8, PSG5, GRHL2, C6orf89, TBX10, LCE2B, GCNT4, MC3R, ANXA8L1, PIGC, BMP10, SLC15A3, RNF2, PIK3CB, COQ8B, PLAAT2, YARS2, INSL6, STS, CLEC10A, RPRM, BMP2K, ZBP1, MAOA, UBQLN3,
FKRP, PALM2AKAP2, TMEM212, IFT38, TMEM8B, SH3BP5, VPS39, GRIK3, ILRUN, EPHA5, PAEP, HNF4G, ZNF286A, PPP4R3A, MS4A2, OR51E2, DRC11, PITPNM3, CCDC82, FAAP20, RAPSN, MFF, DIAPH3, GPR161, OR1D4,
TACSTD2, TRAF6, PLA2G3, RNF114, TUBGCP5, KRTAP1-3, TBL1Y, IL18, OMP, MTNR1A, SEC14L3, OR2H2, TESPA1, AREL1, MAPKBP1, DHX35, MEST, CNKSR2, PARP1, BSG, PPP1R37, ZNF250, ERC2, TLL2, CDKL5,
MPPED2, MOCS1, STAP1, CBLIF, LAMB4, CALU, SYT13, USP9X, PRDM13, MEGF8, DYNC1LI2, IPO13, PTPRB, IDO1, PAFAH1B1, HTR6, ERP44, SPTLC3, MARCHF8, NIPAL3, SIX2, MYCT1, LRRK1, EMC3, SRD5A3

Decreased expression (509):
GALE, C2CD5, ZDHHC6, ETFB, PPP2R3C, TIMM9, STUB1, DUSP6, CDC20, ANKRD10, PLS1, MRPS16, ABCB6, HEATR1, SLC5A6, PYCR1, CHMP4B, RUVBL1, TCERG1, IER3, CDK4, CNDP2, CETN3, HMGA2, PCK2,
MRPL12, AMDHD2, TLCD3A, DSG2, TUBB6, ASCC3, MELK, POLR2I, DPH2, SCAND1, STAMBP, PIK3R4, ICAM3, RSU1, TRIB1, NENF, MYC, INTS3, DDB2, PAFAH1B3, RRP12, SLC25A13, AURKB, PSMG1, CD320,
NLRP2B, SUV39H1, ADO, UBE3C, TSPAN4, CCDC86, PCNA, IFRD2, PSRC1, GNPDA1, GNAS, CCP110, SKIC2, UBE2A, ACOD1, ITGAE, TOP2A, AKAP8, TCFL5, ARFIP2, FABP5, IPO4, FKBP3, COG4, KIF14,
ELAC2, POLR3K, GDF15, NFKBIA, TIMM10, ENOPH1, SLC35B1, AGL, PREB, CHMP6, FAM216A, MYBL2, ZNF593, CCNA2, MYLK, MSH5, DHX29, VMP1, DAPL1, ZNF586, NUTF2, FPGS, CCNB2, SQSTM1, TSNAX,
NME1, IBTK, DECR1, EBNA1BP2, CPSF4, KHDC4, SNF8, SLC39A4, NUP85, NFIL3, SLC50A1, PPARG, AARS1, IDE, SRRD, MAPK13, PYGL, MCTS1, FIS1, ASPM, ZPR1, RWDD2B, WDR43, RAP1GAP, MYL6B,
CDK1, TCTN1, TXLNA, AIMP2, NOC3L, GLRX, ZBTB35, CCDC90B, SRMS, CBR1, POLR2G, OXLD1, PLEKHJ1, ORMDL2, DUS1L, RPIA, MRPS33, IARS2, NHP2, NOLC1, UCHL3, NIPSNAP1, MTERF3, SLC2A6, CAPN3,
LSM6, PGAM4, FANCI, ZMIZ1, LIF, TRIP13, ICAM1, PDCD11, HEBP1, NCLN, EIF6, PPY, CENPX, PUS1, EXOC3, THTPA, ABCE1, GPS1, SERPINB1, NDUFAF3, PRR3, PPP3CB, GFUS, FASTKD3, AKAP11,
UROS, SLC25A10, MPV17, TIMM8B, RIOX2, POLD4, ERO1A, CUEDC2, POLE2, CARD8, FOXK2, MAD2L1, UGGT2, ZDHHC24, PFAS, STT3A, CEP55, ALG6, CHEK1, PEPD, ASF1B, STK25, LCMT2, S100A13, GTF3A,
ARID5B, WSB2, GCDH, ATIC, CDC7, DAZAP1, PCMT1, ITGB1BP1, ATAD3A, ASPSCR1, DPM2, WDR77, GSTZ1, SLC16A6, SEC23A, ATP5MC1, GMPPB, ARHGAP5, SLC30A9, SACS, AKR7A2, GEMIN6, RPA3, TIPIN, FARSA,
BAZ1A, TERF2, SPDL1, DHRS4, TRAP1, CPNE3, RFC5, GMPPA, SLIRP, CCNB1, RPS29, IMPDH2, BCCIP, CEP170, AGA, MSRB1, SNRNP40, RPL10A, COA3, UQCRQ, HACD1, NAT9, MRPL57, CIAO2B, RPS27L,
PLS3, JPT1, RPL26L1, NCAPG2, CERS1, NDUFB1, ENDOG, PEX12, METTL1, ACOX1, COA4, TOMM34, SSUH2, MXRA8, SEH1L, UCHL5, PIGF, TARS1, EZH2, TFB1M, STX4, BYSL, CDK2, NINJ2, DDX46,
SSBP1, MYCBP, RMI1, PUS7, RRP9, SPRY2, CYBC1, MRPL3, MTARC1, DHFR, HAUS7, TRMT2A, AKAP12, PEX10, MTG1, SUCLA2, CDCA8, TRIM9, ERCC1, RBBP4, HABP4, PRKDC, INTS6, ENTR1, ICAM2,
TBC1D10C, EXOSC8, ACADM, TIMM23, TOM1L1, MGP, IFT88, CEBPA, PMS1, MRTO4, LAGE3, MAK16, LOC128031832, KEAP1, CRISPLD2, RECQL, YARS1, FAH, AGMAT, PLGRKT, OXA1L, EAPP, FIBP, DRAP1, NOP10,
EIF2S1, DCK, SNRNP25, PAXIP1, SUZ12, PIP4K2B, BOP1, THYN1, BRCA1, RPRD1A, PSMA6, OIP5, MINDY1, NEDD4, MBIP, CSTF3, POLR2L, NEDD8, RPS26, POP5, RMDN1, NDUFS6, SRSF2, CDKN1B, CBX5,
HMMR, STX10, MRPL23, ZNF692, LUM, ARPC5, AK8, SUPT20H, MCM10, SERPINE1, HGS, TRAPPC4, MDN1, SNRPG, RPAP1, FN3KRP, NOP2, WDR12, ARHGAP1, EMC9, ASAH1, FKBP10, BIRC5, MGA, BRD9,
OSTF1, NAT10, SHMT1, RBBP8, UTP11, TRAPPC8, SNAPC1, ENOSF1, RPL36, TRMT5, CRYZ, TRMT13, MUS81, LBHD1, S100A6, FBXO2, APBA3, PRMT3, HGH1, HOOK2, GAA, VARS1, PGAP2, GPX7, ZNF83,
LDHD, CASP8AP2, SDR39U1, GOLGA8A, SERPINE2, VIM, BCS1L, SNUPN, ZWILCH, DNA2, HADH, HNRNPL, MRPL30, RBM3, SOAT2, SLC25A32, DDX5, TAF1D, ACY1, DHRS2, AP1AR, NDUFC1, TMEM208, UAP1L1, MRPL17,
TENT5A, DCXR, PPCS, TRIM27, MTO1, SLC25A11, PMM2, MTHFD1, EMG1, DVL1, TCTN3, EIF2B4, SRSF6, EGR1, PHF11, ATAD2, ITPA, SIGMAR1, FNBP4, SMC6, FOSL1, PGLS, CCDC92, SKIC8, SPG21,
DYNLL1, MAB21L2, GPX4, TDP1, MTCH2, NTM, ZWINT, MAT2A, POLR1G, ERGIC2, LONP2, FTSJ1, RPS27A, CH25H, PDF, CLK4, LRRC20, P3H4, LRP3, NINL, ANXA5, GEMIN2, XPNPEP1, ACTA2, RXYLT1,
C1QBP, ADSS2, CENPE, SRP54, HBQ1, ABHD6, USP11, MFAP1, PLIN3, RAP1GDS1, MARCKSL1, EIF4EBP3, SNRPD2, ATP5PD, NDUFA7, SENP6, TMCC1, CDKN3, PPP1R14B, TMEM147, RELN, NELFE, GTF2E1, SLC35H1, INTS13,
MRPS7, APOLD1, FBXL4, QTRT1, GTPBP3, GINS1, ARMCX3, EXOSC4, GGPS1

Gene list: CRCGN013_HEPG2_24H:O06
geldanamycin 0.62 um perturbation at 24 h in HEPG2 (Carcinogenome)
